# LJP005 A549 24H-SU-11274-10

Organism: Homo sapiens
Source: Enrichr library LINCS L1000 Chem Pert
Set type: genes differentially expressed after treatment with a drug or compound
Resource: https://clue.io/

Up-regulated or higher (77):
ABAT, ACAT2, ALDOC, APOB, AREG, BEX4, CDKN1A, CES2, CHRDL1, CRYAB, CXCR4, CYP51A1, DDX17, DHCR24, DHCR7, DSTN, EBP, ELOVL6, ERG28, FADS1, FADS2, FAM50A, FAS, FDFT1, FDPS,
FKBP5, GLS, GOLGA8B, GSDME, H2BC12, H2BC12L, H2BC5, HMGCR, HMGCS1, IDI1, IFI27, INPP1, INSIG1, KCNMA1, KLF6, LDLR, LDOC1, LGALS4, LSS, ME1, MSMO1, MT1E, MXRA7, NEBL, NPIPB3,
NSDHL, NUPR1, OPTN, PHYH, PIK3IP1, PLCB1, PLCB4, PRSS3, PRUNE2, RBKS, REG1A, SC5D, SCD, SCPEP1, SESN1, SLC1A1, SLC2A6, SLC38A1, SQLE, TIMP1, TMOD1, TP53I3, TSC22D3, VAT1, VNN1,
ZNF185, ZNF91

Down-regulated or lower (72):
AQP3, BGN, BRCA1, CCNA2, CCNF, CDC25A, CDC6, CDK1, CENPN, CENPU, CFH, CLC, CLEC2B, COL1A1, COL1A2, COL3A1, COL5A1, CXCL8, DLGAP5, DTL, FGFR3, GINS2, GTPBP8, HJURP, IGF2BP3,
IGFBP4, KIF18B, KIF20A, KIF4A, KRT10, LANCL2, LCN2, LMNB1, MCM4, MCM5, MKI67, MXRA5, MYBL2, NCAPG, NCAPH, NSD2, PCCB, PLK1, PLK4, POLE2, PRIM1, PTBP1, RARRES1, RFC2, S100A7,
S100A8, S100A9, S100P, SERPINB3, SHCBP1, SLPI, SMC4, SPC25, SRGN, TACC3, TCN1, TGFBI, TIAM1, TK1, TNC, TPX2, TREM1, TRIP13, TTK, UBE2C, ZIC1, ZWINT
